Organism: Homo sapiens
Source: Enrichr library LINCS L1000 Chem Pert
Set type: genes differentially expressed after treatment with a drug or compound
Resource: https://clue.io/

Up-regulated or higher (91):
- ZNF10 (zinc finger protein 10)
- LAMB4 (laminin subunit beta 4)
- PYY (peptide YY)
- GYG2 (glycogenin 2)
- CD44 (CD44 molecule (IN blood group))
- INF2 (inverted formin 2)
- CYP1A2 (cytochrome P450 family 1 subfamily A member 2)
- CALD1 (caldesmon 1)
- ALG8 (ALG8 alpha-1,3-glucosyltransferase)
- CALHM2 (calcium homeostasis modulator family member 2)
- OPRM1 (opioid receptor mu 1)
- CCDC59 (coiled-coil domain containing 59)
- ICAM2 (intercellular adhesion molecule 2)
- PVALB (parvalbumin)
- SPICE1 (spindle and centriole associated protein 1)
- AGER (advanced glycosylation end-product specific receptor)
- SLC26A1 (solute carrier family 26 member 1)
- HNRNPA3 (heterogeneous nuclear ribonucleoprotein A3)
- TCP10L3 (t-complex 10 like 3 (pseudogene))
- NCR3 (natural cytotoxicity triggering receptor 3)
- MAPRE3 (microtubule associated protein RP/EB family member 3)
- NPHS1 (NPHS1 adhesion molecule, nephrin)
- CACNB2 (calcium voltage-gated channel auxiliary subunit beta 2)
- NR2E3 (nuclear receptor subfamily 2 group E member 3)
- IGF1R (insulin like growth factor 1 receptor)
- KIF18B (kinesin family member 18B)
- LRP3 (LDL receptor related protein 3)
- PDE4DIP (phosphodiesterase 4D interacting protein)
- IGFALS (insulin like growth factor binding protein acid labile subunit)
- IL16 (interleukin 16)
- LPAL2 (lipoprotein(a) like 2 (pseudogene))
- RETSAT (retinol saturase)
- NCAM1 (neural cell adhesion molecule 1)
- DOCK6 (dedicator of cytokinesis 6)
- NUDT18 (nudix hydrolase 18)
- SEC63 (SEC63 protein translocation regulator)
- GRM5 (glutamate metabotropic receptor 5)
- CCND2 (cyclin D2)
- ITGA2B (integrin subunit alpha 2b)
- IFNW1 (interferon omega 1)
- KRT84 (keratin 84)
- PRKCI (protein kinase C iota)
- MTMR7 (myotubularin related protein 7)
- EPS15 (epidermal growth factor receptor pathway substrate 15)
- HSPG2 (heparan sulfate proteoglycan 2)
- IDH3A (isocitrate dehydrogenase (NAD(+)) 3 catalytic subunit alpha)
- PVR (PVR cell adhesion molecule)
- TMPRSS3 (transmembrane serine protease 3)
- CLOCK (clock circadian regulator)
- LOXL2 (lysyl oxidase like 2)
- FAM234B (family with sequence similarity 234 member B)
- NUP133 (nucleoporin 133)
- SIGLEC8 (sialic acid binding Ig like lectin 8)
- MAP2K2 (mitogen-activated protein kinase kinase 2)
- RTN3 (reticulon 3)
- ITPR1 (inositol 1,4,5-trisphosphate receptor type 1)
- HESX1 (HESX homeobox 1)
- TMT1A (thiol methyltransferase 1A)
- WSB1 (WD repeat and SOCS box containing 1)
- ICA1 (islet cell autoantigen 1)
- HTR5A (5-hydroxytryptamine receptor 5A)
- MEIS3P1 (Meis homeobox 3 pseudogene 1)
- NPR2 (natriuretic peptide receptor 2)
- BLTP1 (bridge-like lipid transfer protein family member 1)
- GTF2E1 (general transcription factor IIE subunit 1)
- NR0B1 (nuclear receptor subfamily 0 group B member 1)
- KCNMA1 (potassium calcium-activated channel subfamily M alpha 1)
- LOC100508797
- PPFIBP2 (PPFIB scaffold protein 2)
- ZNF329 (zinc finger protein 329)
- IL17RC (interleukin 17 receptor C)
- DPT (dermatopontin)
- PPIA (peptidylprolyl isomerase A)
- IL22RA1 (interleukin 22 receptor subunit alpha 1)
- OR1D2 (olfactory receptor family 1 subfamily D member 2)
- HTR3A (5-hydroxytryptamine receptor 3A)
- KDM4A (lysine demethylase 4A)
- ITIH3 (inter-alpha-trypsin inhibitor heavy chain 3)
- GUF1 (GTP binding elongation factor GUF1)
- TMEM177 (transmembrane protein 177)
- TALDO1 (transaldolase 1)
- WNT7A (Wnt family member 7A)
- KLK13 (kallikrein related peptidase 13)
- WSB2 (WD repeat and SOCS box containing 2)
- JUN (Jun proto-oncogene, AP-1 transcription factor subunit)
- DIMT1 (DIM1 rRNA methyltransferase and ribosome maturation factor)
- NBR1 (NBR1 autophagy cargo receptor)
- GABBR2 (gamma-aminobutyric acid type B receptor subunit 2)
- CFAP298 (cilia and flagella associated protein 298)
- ARHGAP33 (Rho GTPase activating protein 33)
- ALG12 (ALG12 alpha-1,6-mannosyltransferase)

Down-regulated or lower (65):
ADGRE5 ADRB3 AHNAK AKT3 AMACR AMDHD2 AP3S2 APEH APPBP2 AQP1 ARHGAP25 ARPC2 ATP6V1D ATXN7L1 BDH2 BHLHE40 BIN1 BNC1 BNC2 BRCA2 BTC CASP3 CCHCR1 CCL18 CD3E
CHIC2 CHRNG CLCN7 CLN3 CNOT6 COMT CRIPT CYLD DAG1 DAXX DNAJB4 DSG2 EAF2 EED EGFR ELAVL1 EPHA3 ESS2 FAT1 FGA FKBP4 GATA3 HROB HSD17B11 IGFBP1
IKBKE JADE2 KIAA0319L KLHL21 LINC00574 LYRM1 NCBP3 PAX8 RFX5 RHOV SGCB SH3BP5 STAT5B STK10 TNFRSF21

Gene set: CPC009 A375 6H-BRD-K26304855-10.0
